# CPC006 JHUEM2 6H-BRD-K52075040-44.4

Organism: Homo sapiens
Source: Enrichr library LINCS L1000 Chem Pert
Set type: genes differentially expressed after treatment with a drug or compound
Resource: https://clue.io/

Up-regulated or higher (108):
- AAK1 (AP2 associated kinase 1)
- ABHD6 (abhydrolase domain containing 6, acylglycerol lipase)
- ACO2 (aconitase 2)
- ADCY2 (adenylate cyclase 2)
- ADH5 (alcohol dehydrogenase 5 (class III), chi polypeptide)
- AHCYL2 (adenosylhomocysteinase like 2)
- AKR1B1 (aldo-keto reductase family 1 member B)
- ANP32A (acidic nuclear phosphoprotein 32 family member A)
- APEH (acylaminoacyl-peptide hydrolase)
- ARHGAP33 (Rho GTPase activating protein 33)
- ARHGAP35 (Rho GTPase activating protein 35)
- ARL6IP1 (ARL6 interacting reticulophagy regulator 1)
- ASRGL1 (asparaginase and isoaspartyl peptidase 1)
- ATP2A2 (ATPase sarcoplasmic/endoplasmic reticulum Ca2+ transporting 2)
- ATP6V0E1 (ATPase H+ transporting V0 subunit e1)
- ATP6V1E1 (ATPase H+ transporting V1 subunit E1)
- BAP1 (BRCA1 associated deubiquitinase 1)
- BRD3OS (BRD3 opposite strand)
- C2CD5 (C2 calcium dependent domain containing 5)
- C5 (complement C5)
- CASP1 (caspase 1)
- CCL25 (C-C motif chemokine ligand 25)
- CD7 (CD7 molecule)
- CDC14A (cell division cycle 14A)
- CDH3 (cadherin 3)
- CELP (carboxyl ester lipase pseudogene)
- CORO1A (coronin 1A)
- CREBBP (CREB binding lysine acetyltransferase)
- CREBZF (CREB/ATF bZIP transcription factor)
- CTBP2 (C-terminal binding protein 2)
- CTF1 (cardiotrophin 1)
- DCAF10 (DDB1 and CUL4 associated factor 10)
- DCTD (dCMP deaminase)
- DENND2D (DENN domain containing 2D)
- DICER1 (dicer 1, ribonuclease III)
- DLD (dihydrolipoamide dehydrogenase)
- DNAH9 (dynein axonemal heavy chain 9)
- DNTTIP2 (deoxynucleotidyltransferase terminal interacting protein 2)
- EIF4B (eukaryotic translation initiation factor 4B)
- EN1 (engrailed homeobox 1)
- EPOR (erythropoietin receptor)
- FAM234B (family with sequence similarity 234 member B)
- GABRA4 (gamma-aminobutyric acid type A receptor subunit alpha4)
- HIGD1B (HIG1 hypoxia inducible domain family member 1B)
- HNRNPAB (heterogeneous nuclear ribonucleoprotein A/B)
- HSP90B1 (heat shock protein 90 beta family member 1)
- HSPH1 (heat shock protein family H (Hsp110) member 1)
- HTR3A (5-hydroxytryptamine receptor 3A)
- HUNK (hormonally up-regulated Neu-associated kinase)
- HUS1 (HUS1 checkpoint clamp component)
- IFT74 (intraflagellar transport 74)
- IGFBP1 (insulin like growth factor binding protein 1)
- IGFBP2 (insulin like growth factor binding protein 2)
- KIF5C (kinesin family member 5C)
- LHCGR (luteinizing hormone/choriogonadotropin receptor)
- MARS1 (methionyl-tRNA synthetase 1)
- MNAT1 (MNAT1 component of CDK activating kinase)
- MPP3 (MAGUK p55 scaffold protein 3)
- MSX1 (msh homeobox 1)
- MYC (MYC proto-oncogene, bHLH transcription factor)
- NPEPL1 (aminopeptidase like 1)
- NPM1 (nucleophosmin 1)
- NPRL3 (NPR3 like, GATOR1 complex subunit)
- PDIA6 (protein disulfide isomerase family A member 6)
- PEBP1 (phosphatidylethanolamine binding protein 1)
- PHGDH (phosphoglycerate dehydrogenase)
- PKLR (pyruvate kinase L/R)
- PKP3 (plakophilin 3)
- PLXNA1 (plexin A1)
- POU4F2 (POU class 4 homeobox 2)
- PPP1R14B (protein phosphatase 1 regulatory inhibitor subunit 14B)
- PPP1R7 (protein phosphatase 1 regulatory subunit 7)
- PPP2R5D (protein phosphatase 2 regulatory subunit B'delta)
- PRX (periaxin)
- PTK2B (protein tyrosine kinase 2 beta)
- PTMA (prothymosin alpha)
- REEP4 (receptor accessory protein 4)
- RFPL2 (ret finger protein like 2)
- RGS5 (regulator of G protein signaling 5)
- RPA1 (replication protein A1)
- RPA3 (replication protein A3)
- RPL18 (ribosomal protein L18)
- RPL23AP7 (ribosomal protein L23a pseudogene 7)
- RREB1 (ras responsive element binding protein 1)
- SERPINB13 (serpin family B member 13)
- SIKE1 (suppressor of IKBKE 1)
- SLC22A1 (solute carrier family 22 member 1)
- SLC27A3 (solute carrier family 27 member 3)
- SOX11 (SRY-box transcription factor 11)
- SPACA9 (sperm acrosome associated 9)
- SPINK2 (serine peptidase inhibitor Kazal type 2)
- SSTR3 (somatostatin receptor 3)
- STX1A (syntaxin 1A)
- SYTL2 (synaptotagmin like 2)
- TJP1 (tight junction protein 1)
- TRIM13 (tripartite motif containing 13)
- VWA7 (von Willebrand factor A domain containing 7)
- WNT7A (Wnt family member 7A)
- WSB2 (WD repeat and SOCS box containing 2)
- ZNF33B (zinc finger protein 33B)
- ZNF586 (zinc finger protein 586)
- ZNF839 (zinc finger protein 839)
- ZNF84 (zinc finger protein 84)
- ZNF93 (zinc finger protein 93)
- ZNHIT1 (zinc finger HIT-type containing 1)
- ZNRF4 (zinc and ring finger 4)
- ZP2 (zona pellucida glycoprotein 2)
- ZRSR2 (zinc finger CCCH-type, RNA binding motif and serine/arginine rich 2)

Down-regulated or lower (39):
ADAP1, BAHCC1, ADAMTS2, AAGAB, DOCK9, ADRB3, DAXX, PIK3R3, OXCT1, HNRNPH2, ABI2, CDKN1A, ATXN10, CYFIP2, ACSF2, EPHX2, FTSJ1, GHRHR, BABAM2, CAPN6, FLT1, ARID3B, AP1M2, CPNE6, LINC01565,
DICER1, LSR, ACO2, YKT6, TFEB, BRD4, CLEC4E, CTTN, IL13RA1, EYA2, STAT5B, CSRP1, CBLB, ADK
